# RMC-6236_CFPAC-1

Organism: Homo sapiens
Source: Harmonizome dataset Tahoe Therapeutics Tahoe 100M Perturbation Atlas
Set type: drug perturbation
Association: gene-drug perturbation associations by differential expression of gene following drug perturbation
Measurement: gene expression by RNA-seq

RMC-6236 perturbation in CFPAC-1 cell line (Tahoe Therapeutics)

Increased expression (100):
FTH1, SPTBN1, CFB, B2M, SMAD3, LOC102724023, ZSWIM6, SERPINA1, LCN2, HSP90AB1, EFNA5, TNFAIP2, TGM2, HIVEP2, SGMS2, ARHGAP26, FAM107B, CP, PCBP2, PPP1R15A, MYH9, FGB, DUOX2, KYNU, APOL1,
NTN4, TIPARP, ARHGAP42, SAMD4A, NPM1, SFTPA2, NFE2L2, EEF2, EPAS1, ARRDC3, CD74, GBP4, EXT1, TBC1D8, NFKBIA, NRG3, PITPNC1, NR3C1, HNRNPA1, IL6, SHROOM3, RAD51B, SLC4A4, MYOF, FOS,
SGPP2, ALDH1A3, RPS2, NFE2L1, TXNIP, NAMPT, CRIM1, SRRM2, VEGFA, BIRC3, IGF2BP2, CIB1, TSPAN15, C3, MAP4K4, FOSB, MEIS1, CEP44, PCLO, NFKB1, KRT17, SON, PLEKHA4, KSR1, MT1E,
CYP1B1, ZC3H12C, BABAM2, HOMER2, PROM1, FNDC3B, MT1G, BARX2, TNIP1, MYO1E, MLF1, RNF19A, EIF5, RPL3, ATF3, LGALS3, FHL2, NALF1, PLEC, BAZ1A, MX2, IFI44L, PCDH1, TMC5, AHNAK2

Decreased expression (100):
GAPDH, MMP7, TMSB10, PTMA, ACTG1, S100A6, NDRG1, F3, ANXA2, TM4SF1, HSPA5, CD55, TPT1, FTL, SCD, ASPH, DTNA, POTEF, HSP90B1, S100A10, ERO1A, LAMB3, KRT19, TANC2, NPEPPS,
FUT8, DSG2, GNAS, UBE2H, SYNE2, PKM, DST, FLNB, HMGA1, VIM, RTN4, SEMA3A, PGK1, UBC, IGFBP3, ITGB1, HLA-B, TSC22D2, SPAG9, NFAT5, STRN3, LMO7, MAP1B, NT5C2, RPS29,
ATP1B1, KANSL1, PARD3, KDM5B, OGA, ENO1, BLZF1, PLAT, YWHAZ, SLC38A1, RPL19, PLAU, ACTN4, GNB1, TPM4, SYNRG, LASP1, ARPC2, RPS6, PDIA3, MCU, DCBLD2, GPRC5A, BMPR2, BCAT1,
IER3, JMJD1C, RABGEF1, NCKAP5, VCL, LAMC2, RPLP1, ITGA6, ADAM9, MAML2, RPL34, PTTG1IP, RAB6A, AHNAK, PLAUR, RPS21, SEMA4B, ITPRID2, PICALM, RAB1A, CDK6, PRKCA, ERBIN, BZW1, MEF2A
